Organism: Homo sapiens
Source: Harmonizome dataset Tahoe Therapeutics Tahoe 100M Perturbation Atlas
Set type: drug perturbation
Association: gene-drug perturbation associations by differential expression of gene following drug perturbation
Measurement: gene expression by RNA-seq

Increased expression (100):
NAMPT, GBE1, EFNA5, CXCL8, NAP1L1, EPB41L3, HSPD1, KMT2E, GAPDH, PTPN12, NUCKS1, FAM13A, TRIO, ATP2B1, ADAMTS6, RBPJ, PABPC1, HNRNPU, RPS6, P4HA1, LIMCH1, OGA, ASPH, NEK7, ELL2,
MCL1, SERPINE2, RNF145, UBA6, RTN4, PDIA6, WSB1, FNDC3B, EEF2, AGAP1, KMT2C, ARID4B, NCKAP1, NUP58, NPM1, RASSF8, SPAG9, FLNB, PPFIBP1, HELZ, ZNF292, TFPI2, EIF4A1, TPD52, SET,
MXI1, KYNU, ERRFI1, SLC2A3, NGLY1, AGFG1, CCDC88A, CTSC, CRIM1, PDGFA, GPRC5A, MATR3, KTN1, PSMD14, FMNL2, MFF, BIRC6, RICTOR, PUM2, MKLN1, ADAM17, IGF2BP3, LUC7L3, TMX4, CHD1L,
HSP90AB1, USP34, ESYT2, RPS12, RAI1, CEP170, ATP13A3, HIF1A, XPO1, ZNF638, PRRC2C, PITPNC1, TBC1D8, USP3, COL4A6, HERC4, EIF1, PSD3, OLA1, RPL12, NFAT5, NQO1, TAF15, MED13, PHF20

Decreased expression (100):
- FN1 (fibronectin 1)
- P4HB (prolyl 4-hydroxylase subunit beta)
- CD55 (CD55 molecule (Cromer blood group))
- CDH11 (cadherin 11)
- ADGRD1 (adhesion G protein-coupled receptor D1)
- CDH13 (cadherin 13)
- FTH1 (ferritin heavy chain 1)
- PDE4D (phosphodiesterase 4D)
- LDHA (lactate dehydrogenase A)
- ZC3HAV1 (zinc finger CCCH-type containing, antiviral 1)
- SCD (stearoyl-CoA desaturase)
- PDE3A (phosphodiesterase 3A)
- WARS1 (tryptophanyl-tRNA synthetase 1)
- IFIT3 (interferon induced protein with tetratricopeptide repeats 3)
- RPL31 (ribosomal protein L31)
- ADARB2 (adenosine deaminase RNA specific B2 (inactive))
- HLA-B (major histocompatibility complex, class I, B)
- GDA (guanine deaminase)
- LOC112694756 (uncharaterized LOC112694756)
- COL5A2 (collagen type V alpha 2 chain)
- POLR2A (RNA polymerase II subunit A)
- RIGI (RNA sensor RIG-I)
- ABL2 (ABL proto-oncogene 2, non-receptor tyrosine kinase)
- OASL (2'-5'-oligoadenylate synthetase like)
- PDE10A (phosphodiesterase 10A)
- TPT1 (tumor protein, translationally-controlled 1)
- ANTXR1 (ANTXR cell adhesion molecule 1)
- EGR1 (early growth response 1)
- RPL38 (ribosomal protein L38)
- INTS6 (integrator complex subunit 6)
- NCOA7 (nuclear receptor coactivator 7)
- EXT1 (exostosin glycosyltransferase 1)
- RPS6KC1 (ribosomal protein S6 kinase C1)
- P3H2 (prolyl 3-hydroxylase 2)
- RPH3AL (rabphilin 3A like (without C2 domains))
- SLC7A11 (solute carrier family 7 member 11)
- ZNFX1 (zinc finger NFX1-type containing 1)
- VDAC1 (voltage dependent anion channel 1)
- RPL13A (ribosomal protein L13a)
- RHOB (ras homolog family member B)
- DPP10 (dipeptidyl peptidase like 10)
- RGS2 (regulator of G protein signaling 2)
- NRCAM (neuronal cell adhesion molecule)
- TMSB10 (thymosin beta 10)
- ARF1 (ARF GTPase 1)
- ATP5F1B (ATP synthase F1 subunit beta)
- IFIH1 (interferon induced with helicase C domain 1)
- CTIF (cap binding complex dependent translation initiation factor)
- SLC39A8 (solute carrier family 39 member 8)
- ANK3 (ankyrin 3)
- AEBP2 (AE binding protein 2)
- SOD2 (superoxide dismutase 2)
- IFIT2 (interferon induced protein with tetratricopeptide repeats 2)
- SPOCK1 (SPARC (osteonectin), cwcv and kazal like domains proteoglycan 1)
- IGFBP3 (insulin like growth factor binding protein 3)
- HLA-A (major histocompatibility complex, class I, A)
- PBX1 (PBX homeobox 1)
- SQSTM1 (sequestosome 1)
- RPS24 (ribosomal protein S24)
- IGF1R (insulin like growth factor 1 receptor)
- CD44 (CD44 molecule (IN blood group))
- KIAA0825 (KIAA0825)
- TUBB4B (tubulin beta 4B class IVb)
- HDAC8 (histone deacetylase 8)
- ACTG1 (actin gamma 1)
- SEMA3A (semaphorin 3A)
- CREB3L2 (cAMP responsive element binding protein 3 like 2)
- IGF2 (insulin like growth factor 2)
- NCKAP5 (NCK associated protein 5)
- RPLP1 (ribosomal protein lateral stalk subunit P1)
- VCL (vinculin)
- SERPINE1 (serpin family E member 1)
- SAMD4A (sterile alpha motif domain containing 4A)
- EEF1G (eukaryotic translation elongation factor 1 gamma)
- CTSD (cathepsin D)
- PDE1A (phosphodiesterase 1A)
- RBMS3 (RNA binding motif single stranded interacting protein 3)
- ENO2 (enolase 2)
- EPC2 (enhancer of polycomb 2)
- CDK6 (cyclin dependent kinase 6)
- JUN (Jun proto-oncogene, AP-1 transcription factor subunit)
- TBXT (T-box transcription factor T)
- PALLD (palladin, cytoskeletal associated protein)
- PTPRN2 (protein tyrosine phosphatase receptor type N2)
- NCOR2 (nuclear receptor corepressor 2)
- MAML3 (mastermind like transcriptional coactivator 3)
- CMIP (c-Maf inducing protein)
- UNC5D (unc-5 netrin receptor D)
- PRRC2B (proline rich coiled-coil 2B)
- RBBP6 (RB binding protein 6, ubiquitin ligase)
- RRBP1 (ribosome binding protein 1)
- TNFRSF10B (TNF receptor superfamily member 10b)
- HMGA1 (high mobility group AT-hook 1)
- GOLGB1 (golgin B1)
- HLA-E (major histocompatibility complex, class I, E)
- MYO1E (myosin IE)
- BLTP2 (bridge-like lipid transfer protein family member 2)
- STK17A (serine/threonine kinase 17a)
- GNS (glucosamine (N-acetyl)-6-sulfatase)
- SVIL (supervillin)

Gene list: Cytarabine_NCI-H460
Cytarabine perturbation in NCI-H460 cell line (Tahoe Therapeutics)
